BRD-K65417056_-666_A549_6.0_h_10.0_um
Homo sapiens, Harmonizome dataset LINCS L1000 CMAP Signatures of Differentially Expressed Genes for Small Molecules

Set type: small molecule perturbation
Association: gene-small molecule associations by differential expression of gene following small molecule perturbation
Measurement: gene expression by L1000 assay

Increased expression (100):
- FTH1 (ferritin heavy chain 1)
- GPER1 (G protein-coupled estrogen receptor 1)
- PCSK1 (proprotein convertase subtilisin/kexin type 1)
- TENT4A (terminal nucleotidyltransferase 4A)
- PEA15 (proliferation and apoptosis adaptor protein 15)
- FN1 (fibronectin 1)
- GAS6 (growth arrest specific 6)
- THY1 (Thy-1 cell surface antigen)
- ARHGAP29 (Rho GTPase activating protein 29)
- PELI1 (pellino E3 ubiquitin protein ligase 1)
- H4C3 (H4 clustered histone 3)
- GREM1 (gremlin 1, DAN family BMP antagonist)
- SULF1 (sulfatase 1)
- SHB (SH2 domain containing adaptor protein B)
- CEP57 (centrosomal protein 57)
- IFNAR1 (interferon alpha and beta receptor subunit 1)
- ATF3 (activating transcription factor 3)
- PEG10 (paternally expressed 10)
- CDC50B (cell division cycle 50 P4-ATPase accessory subunit B)
- HPGDS (hematopoietic prostaglandin D synthase)
- CCL20 (C-C motif chemokine ligand 20)
- CALM3 (calmodulin 3)
- SDC4 (syndecan 4)
- SERPINA1 (serpin family A member 1)
- FZD5 (frizzled class receptor 5)
- LPAR6 (lysophosphatidic acid receptor 6)
- IRF6 (interferon regulatory factor 6)
- KRT19 (keratin 19)
- PTPRO (protein tyrosine phosphatase receptor type O)
- FHL1 (four and a half LIM domains 1)
- RGCC (regulator of cell cycle)
- MAP7 (microtubule associated protein 7)
- F11R (F11 receptor)
- ZNF91 (zinc finger protein 91)
- DSP (desmoplakin)
- IGFBP5 (insulin like growth factor binding protein 5)
- CRABP2 (cellular retinoic acid binding protein 2)
- RCBTB2 (RCC1 and BTB domain containing protein 2)
- AZGP1 (alpha-2-glycoprotein 1, zinc-binding)
- CORO1A (coronin 1A)
- SCGB1D2 (secretoglobin family 1D member 2)
- APBB2 (amyloid beta precursor protein binding family B member 2)
- FST (follistatin)
- PIK3CA (phosphatidylinositol-4,5-bisphosphate 3-kinase catalytic subunit alpha)
- PAH (phenylalanine hydroxylase)
- MKNK1 (MAPK interacting serine/threonine kinase 1)
- DOK5 (docking protein 5)
- PCK1 (phosphoenolpyruvate carboxykinase 1)
- HSPA6 (heat shock protein family A (Hsp70) member 6)
- S100A14 (S100 calcium binding protein A14)
- PMM2 (phosphomannomutase 2)
- DNMT3A (DNA methyltransferase 3 alpha)
- MFAP5 (microfibril associated protein 5)
- SERPINF1 (serpin family F member 1)
- BPHL (biphenyl hydrolase like)
- THBS1 (thrombospondin 1)
- SLC38A1 (solute carrier family 38 member 1)
- DPYSL3 (dihydropyrimidinase like 3)
- GRB7 (growth factor receptor bound protein 7)
- SLCO4A1 (solute carrier organic anion transporter family member 4A1)
- RCAN2 (regulator of calcineurin 2)
- ASS1 (argininosuccinate synthase 1)
- TF (transferrin)
- STS (steroid sulfatase)
- COMP (cartilage oligomeric matrix protein)
- CILP (cartilage intermediate layer protein)
- CD9 (CD9 molecule)
- HSD17B6 (hydroxysteroid 17-beta dehydrogenase 6)
- IPO13 (importin 13)
- VTCN1 (V-set domain containing T cell activation inhibitor 1)
- VEGFA (vascular endothelial growth factor A)
- NOS3 (nitric oxide synthase 3)
- PPP1R3C (protein phosphatase 1 regulatory subunit 3C)
- PTGS1 (prostaglandin-endoperoxide synthase 1)
- BGN (biglycan)
- NVL (nuclear VCP like)
- FARP1 (FERM, ARH/RhoGEF and pleckstrin domain protein 1)
- MT1F (metallothionein 1F)
- A2M (alpha-2-macroglobulin)
- RNASE1 (ribonuclease A family member 1, pancreatic)
- GDF3 (growth differentiation factor 3)
- CPE (carboxypeptidase E)
- ZNF395 (zinc finger protein 395)
- SCGB2A1 (secretoglobin family 2A member 1)
- SCNN1A (sodium channel epithelial 1 subunit alpha)
- ALB (albumin)
- ATP2A3 (ATPase sarcoplasmic/endoplasmic reticulum Ca2+ transporting 3)
- KCNN3 (potassium calcium-activated channel subfamily N member 3)
- CRABP1 (cellular retinoic acid binding protein 1)
- ACKR3 (atypical chemokine receptor 3)
- FRZB (frizzled related protein)
- CD24 (CD24 molecule)
- 1060P11.3
- DKK3 (dickkopf Wnt signaling pathway inhibitor 3)
- TIMP3 (TIMP metallopeptidase inhibitor 3)
- TPD52 (tumor protein D52)
- NFATC4 (nuclear factor of activated T cells 4)
- DFFA (DNA fragmentation factor subunit alpha)
- CA2 (carbonic anhydrase 2)
- SCGB2A2 (secretoglobin family 2A member 2)

Decreased expression (75):
HOXA10, TM4SF1, GNG12, FMO2, ARL6IP5, MSRB2, MAGED1, PSPH, NAAA, IL6ST, SORD, GSTA4, MID1, HLTF, STT3A, AGR2, FABP5, LEF1, SEMA4D, AMFR, LTBP3, SRSF6, PTGES, TSPAN8, CYBA,
BMI1, CLINT1, CXCL5, UGCG, GSTP1, COCH, SRGN, CST3, AKAP7, PIR, PLAC8, DEFB1, ASXL2, NEFM, TGFBR2, FKBP11, ZBTB38, GOLM1, PRAME, LEPR, NAV3, TFPI, MSX1, G3BP1, NUP210,
GRAMD1B, JPT1, LAPTM4B, TGM2, BASP1, SECISBP2L, HBB, SHOC2, ARID4B, SACS, TARBP1, SMC1A, UBE2E1, NEFL, SRPX, FOLR1, CYP1B1, BACE2, RARRES1, HDGFL3, TOP2B, ME1, HOXC6, EDNRB, UBE2S
